Organism: Homo sapiens
Source: Enrichr library RNAseq Automatic GEO Signatures Human
Set type: genes differentially expressed between conditions of a GEO RNA-seq study

Up-regulated or higher (250):
ITPRIP, LIF, VLDLR, IER3, MEF2D, GNE, RND3, TSC22D3, UPP1, MVD, WARS1, BACH1, TSPYL2, ANKRD1, KDM7A, MAP1LC3B, SETX, SDF2L1, ARAP2, SLC1A5, CYTH2, LRATD2, HYOU1, SLC71A1, CDC6,
RCL1, DNAJB11, OSBP, SELENOS, BHLHE40, KDM6B, CHD2, CHAC1, GPT2, PI4K2A, SLC1A4, PRNP, DNAJB9, TNFRSF10B, TMEM97, PJA2, RNMT, SLC7A11, SH2B3, ACSL3, SEC24D, PIGA, ELOVL5, MANF, FAM107B,
NPC1, GORASP2, NDEL1, PMAIP1, PRRC1, ZNF12, MAFF, KDM4A, MSMO1, CTH, CTTNBP2NL, MTMR4, PPP1R15A, TMEM39A, SLC38A1, KLF5, ZFP36L1, ATF4, SLC35B1, CYP51A1, HSPA13, FGF2, AREG, ADIPOR2, CRELD2,
SLC38A2, MIS12, DDR2, CREB3L2, TRIB3, NFXL1, FDFT1, CCN1, COQ10B, GZF1, GEM, EPHA2, EGR1, PSAT1, ZDBF2, TXNRD1, GFPT1, STARD4, KRT34, CNOT3, LPIN1, SLC39A14, HSPA5, SLC20A1, UBE2J1,
CALR, SELENOK, GOT1, TMED7, SLC25A25, STK40, ATP2A2, CBLB, SREBF2, HSD17B7, ERO1B, CCNG2, UNC5B, SPX, GARS1, FHL2, TMEM50B, SIAH2, IL11, ACAT2, SLC2A3, ASNS, FICD, RAB5B, NUPR1,
PNPLA8, PLK3, ZNF697, BLTP3A, CARS1, DDX21, USP53, AMIGO2, RSL24D1, BTG1, ETS1, SUCO, NFKBIZ, ERRFI1, MCF2L, ADAM17, JUND, CDK2AP2, HBEGF, SLC7A1, KIF21B, WDR43, GRPEL2, SYVN1, SQLE,
TMEM41B, ATF3, HMGCR, NDRG1, TXNDC11, UGDH, MYC, SARS1, WAC, POLR3D, IBTK, DDIT3, MOSPD2, SC5D, ADM2, HSP90B1, UAP1, ZFAND2A, ERBIN, CDKN1A, SEL1L, AARS1, NFIL3, UBALD2, KRTAP2-3,
EDA2R, PNP, ELL2, PIP5K1A, FASN, PSPH, CCSER2, FEM1C, CREB5, IDI1, RNF41, MVK, TULP3, INSIG1, DERL2, MXD1, EIF2AK3, MSTO1, AC004231.7, RAB39B, EIF1, ZBTB21, IFRD1, PDCD4, DUSP16,
DNAJC3, KRT17, PHLDA1, VEGFA, LDLR, SCD, LARP6, JAG1, CDR2, HK2, INHBA, CEBPB, E2F7, GADD45A, CEBPG, LYSMD3, PDIA6, SESN2, ARHGEF2, DUSP1, AKAP17A, MTHFD2, MEF2A, HERPUD1, DLC1,
PCK2, EDEM1, NAMPT, RCAN1, CHIC2, SERP1, HMGCS1, GPRC5A, BRD2, XBP1, CITED2, DHCR7, MMP3, ABL2, UBC, PIM1, NSDHL, ETV5, ARID5B, DDIT4, ENTPD7, TRIB1, NFE2L2, KLF6, MEX3C

Down-regulated or lower (250):
ZNF827, SMAD3, NAB2, MARCHF4, SGO2, MYEOV, TNS3, RBM14, TOP2A, PALS1, SNN, TGFBI, ZMYM3, PLEKHG3, PIF1, PRR12, MYLIP, GTSE1, SOX9, TENT5A, CDCA3, LUZP1, CDC20, H2AX, TNRC6A,
MAP3K1, SIX4, HEXIM1, UBL4A, SKP2, MIR1915HG, FSCN1, PDGFRA, H2AC6, P3H4, JADE1, TRMU, SLC46A1, RBM12, PIMREG, EPDR1, XYLT2, TNRC6B, GLI2, TGM2, CDCA8, GCNT1, CCAR1, MSL1, LRRC20,
E2F2, KRT75, YLPM1, YWHAH, PRAME, PMP22, TIPE1, PLPP3, LIN28B, CCNB1, DNAJB2, KANK2, CORO2B, TACC3, MEGF8, BUB1, CCND1, BUB1B, LRRC4C, SERTAD4, CCNA2, JADE2, EDN2, RASGRF1, ZFP36L2,
ACKR3, DLGAP5, RAP2B, ELOVL6, RGS4, PPP1R10, DGAT2, PHF23, LMNB1, ANKRD52, WDR6, PYGO2, ARHGAP31, NEIL3, TGOLN2, CDKN2C, C8orf58, TUBD1, DGCR2, CCL2, ANLN, KIF18B, PDGFC, ZNF608, KIFC1,
SOCS3, H1-2, RIN2, SFPQ, PLK2, MGME1, PDGFA, TRIM47, TMEM165, SIX1, TRIM6, BIRC5, DIO2, PLK1, LYPD1, MN1, TRAM2, FJX1, RNF145, ASPM, BCAM, SYNPO, INCENP, CARD10, PAQR7,
CSTF1, PATZ1, TEF, TRIM16L, TRIB2, PCDH7, PURA, SFXN3, HOXB7, HMGA2, POLR3H, AQP1, AJUBA, KIF11, SOX4, UBAP2L, ARHGEF40, ITGB8, NR1D1, BHLHE41, ZNF792, CX3CL1, NEURL1B, MGAT4B, EEIG2,
PIP4K2B, IRS1, ELFN2, AL135787.1, PSRC1, PRICKLE2, FAM217B, TLR4, HOXC13, RIN1, ZC3HAV1, MAMLD1, AXIN2, RHOB, DTX3L, RTL10, PCF11, AURKA, NDST1, VANGL1, MICAL2, MEAK7, TOR4A, CCDC9B, HES1,
FAM111A, CBX8, MANEAL, BCOR, ZMYND8, CYP24A1, FAM111B, TNS1, IRF2BPL, CBX6, TXNRD2, IMP3, VPS18, KIF20B, NR2F2, ARHGEF39, ST6GALNAC5, TMT1B, SACK1D, KIF20A, ANKRD33B, LPCAT4, ORC1, FADD, SETD1B,
CORO7-PAM16, KIAA2013, CCNF, MTCL2, TIGD2, IL7R, FIGN, FAABTP, NUAK1, S1PR3, MEPCE, THY1, ZC3H4, KCNN4, CBX2, NREP, RAB7B, LPCAT1, KPNA2, ZSCAN31, PTCH1, BMP4, NES, CD59, AMER1,
SALL2, SYT12, MFAP3L, ARL4C, CDC7, KLF10, TCAF1, GEMIN6, UBTF, C11orf68, TENT5B, ABHD2, BNC2, DHRS2, TRIM56, PLEKHG2, ARHGEF17, TRMT1L, FOXRED2, FHOD1, PPP1R9B, CDCA2, CCDC137, BCL9L, EGFLAM

Gene list: Vcp Substrates K6-Linked Ubiquitylation GSE107313 1
Study: GSE107313
